# BRAF_druginhibition_175_GSE42872

Organism: Homo sapiens
Source: Enrichr library Kinase Perturbations from GEO
Set type: genes differentially expressed after knockdown, knockout, mutation or overexpression of the named gene
Resource: http://www.ncbi.nlm.nih.gov/geo/

Up-regulated or higher (300):
ABHD12, ACADVL, ACAN, ACSF2, ACSS1, ACY1, AGA, AHNAK, ALCAM, ANK2, ANK3, AOAH, AP2B1, ARHGAP17, ARHGAP26, ARHGEF37, ARID5B, ARL6IP5, ARMC9, ARRDC3, AS3MT, ATP2B4, ATP6AP1, ATP9A, AZGP1,
B9D1, BABAM2, C11orf71, C9orf85, CACNA1D, CALCOCO1, CAPN5, CCDC142, CCDC28B, CD36, CD99L2, CDK20, CDS2, CELSR2, CES2, CHN1, CHP1, CIRBP, CLDN12, CLN8, CNP, COL14A1, COMMD1, COQ9, CPT2,
CTC1, CTSA, CTSF, CUBN, CUL7, CXXC5, CYB5R1, CYP27A1, CYP2U1, CYP4V2, DALRD3, DCAF6, DCT, DCTN4, DDOST, DDR1, DENND2B, DGLUCY, DHRS11, DMXL2, DNAH1, DNAJC1, DNAJC4, DNASE2, DOK6,
DRAM2, EBI3, ECH1, ECHDC2, EEIG1, EPHA5, ERBB3, FAM234A, FAM8A1, FBXL20, FKBP10, FNBP1, FOSL2, FOXP2, FRY, G6PD, GAA, GDAP1, GDF11, GLI4, GOLGA2, GPLD1, GPX3, GRK4, GSTZ1,
GTSF1, HBE1, HECW2, HHIPL2, HLA-C, HOMER3, HSD17B8, HTT, IDS, IFI35, IKBKE, IMPDH2, INPPL1, JAKMIP2, JHY, JUN, KANSL1, KAT6B, KATNIP, KCNS3, LAMB1, LAMB2, LDB1, LETMD1, LGI3,
LINC00028, LITAF, LMF1, LRP1, LRRC17, LSR, MAF, MAP1A, MAP4, MAPK3, MARVELD1, MAVS, MBTPS1, MED13L, METTL25B, MGC72080, MITF, MOAP1, MON2, MOXD1, MPI, MR1, MRAS, MRPL45, MRPL53,
MSRB2, MTHFR, MTMR11, MTMR3, MVP, MXRA7, MYD88, MYL5, MYO3B, NAV1, NCALD, NCSTN, NELL2, NEU1, NFE2L1, NFIX, NOTCH1, NOTCH2, NUCB1, NUPR1, OAF, OLFML2B, OR8A1, OS9, OSBPL2,
PABIR3, PACS1, PARP6, PBX1, PCDH1, PCDH10, PCDHA3, PCDHA4, PCDHA5, PCDHA7, PCDHB10, PCDHB16, PCED1A, PDZRN3, PHF21A, PHLDB2, PHLPP1, PIGT, PIK3C2B, PLA2G12A, PLD3, PLEKHM2, PLPP1, PLSCR4, PLXND1,
PODXL, POGZ, PPIP5K1, PPP3CA, PRKACA, PRKN, PSAP, PTPN23, PTPRM, PTPRS, PYGL, QARS, QKI, R3HDM2, RAB11FIP4, RAB24, RAP1GAP, RASGRP1, RNF123, RNF150, ROM1, ROS1, RPS11, RSPH3, SAGE1,
SAT2, SCAMP3, SCN2A, SCRG1, SEMA3B, SEMA4B, SERINC3, SEZ6L2, SHISA5, SHOC1, SHROOM4, SHTN1, SLC12A6, SLC24A1, SLC50A1, SLC8B1, SMARCD3, SNX33, SOCS2, SOX2, SPRYD4, SSBP2, STAT6, SYT11, TAF1,
TAF9B, TAPBP, TBC1D17, TBCEL, TBX19, TCF4, TCN2, TEAD2, TECTA, TENM3, TET2, TGIF2, THNSL2, TIMP2, TINF2, TMED4, TMEM106B, TMEM120A, TMEM127, TMEM232, TMEM47, TNRC6B, TOM1L2, TP53I3, TPP1,
TRAK1, TRIM45, TRPV3, TSHZ2, TSPAN31, TTC23, TTYH2, TTYH3, TUBA1A, TXNIP, UBA1, UBE4B, UBTF, UPF3A, USP34, VAT1, VPS39, VPS53, WHRN, ZC2HC1A, ZNF174, ZNF608, ZNF641, ZNF791, ZSWIM8

Down-regulated or lower (300):
ABCF1 ABTB2 ACTN1 ACTN4 ACVR1C ADAMTS12 ADAMTS16 ADAMTS9 ADAT2 ADCY3 ADM ADRM1 AGAP3 AGO2 AKAP12 AREG ARHGDIB ARL5A ATP1A1 BCAR3 BICD2 BLVRA BOP1 C10orf90 C1orf174
CALM2 CBX3 CCDC86 CCND1 CCNE2 CCSAP CCT5 CCT6A CD276 CD96 CDC123 CDCA4 CDCA5 CDK2 CEBPD CENPU CERS6 CHAMP1 CHD7 CHEK1 CHST10 CHSY1 CIITA CLN6 CMTM7
CNRIP1 COLEC12 COQ4 COTL1 CTDSPL2 DCBLD2 DDX19A DDX21 DDX24 DHCR24 DHX33 DKC1 DOCK4 DRG1 DTL DUSP1 DUSP4 DUSP6 DUT E2F2 E2F7 EARS2 EBNA1BP2 EGFR EIF1AD
EIF2S1 EIF3D EIF4A3 EMC8 EMG1 ENTPD6 EPDR1 EPHB2 ERRFI1 ETV4 EXOSC2 EXOSC9 EZH2 FARSA FASN FCRLB FERRY3 FGF13 FKBP4 FUBP3 GALNT18 GIMAP6 GINS1 GINS3 GLO1
GMPS GNG12 GOT1 GSTA2 H1-4 H2AC4 H2BC3 H2BC4 H2BC7 H4C1 H4C7 HAS2 HAT1 HDGF HDGFL3 HIVEP3 HK2 HNRNPA2B1 HNRNPAB HNRNPDL HNRNPM HPCAL1 HS3ST3A1 HSP90AB2P HSPA8
IER3 IGF2BP1 IGF2BP2 ILF3 IMP3 IMP4 INPP5F ITGA10 ITGA5 ITGB5 ITIH3 ITPR3 ITPRIPL1 JPT1 JPT2 KCNN4 KDR KIAA0040 KIF21B LAD1 LAS1L LBR LDLR LOC1720 LRR1
LRRC59 LSM11 LSM12 LUC7L2 MACROH2A1 MAD2L1 MAP2K3 MASTL MBD2 MBD3 MCM7 MCMBP MED26 MEFV MEGF10 MFSD2A MIR25 MRPL17 MRPL20 MRPS2 MRTO4 MSH2 MT1H MTA2 MTFP1
MYH13 MYO19 NAA50 NBEAL2 NET1 NF2 NOB1 NOCT NPAS2 NRXN3 NUCLEOLIN NUP153 NUP188 NUP35 OGFR OTUD7A PAK1IP1 PAQR5 PARP1 PATL1 PDCL3 PDK1 PDXK PFDN2 PHC2
PHF13 PLAUR PLPP4 PMM2 PNN PNP POLR3E POLR3H PPARG PPRC1 PRMT2IP PRNP PRR4 PRRC2C PSMC4 PVR PYCR3 RAB39A RAB5IF RAI1 RANGAP1 RAPH1 RBFA RFLNB RFWD3
RGMB RMDN3 RNF112 RRP12 RRP36 SACK1D SEPTIN11 SERPINB8 SET SF1 SFRP1 SH2B3 SH2D1B SH3TC2 SKI SLC20A1 SLC39A14 SLC41A1 SLC43A3 SLCO4A1 SMARCA4 SNORD15A SNORD44 SNORD78 SNRPA
SNU13 SPATS2L SPRED2 SPRY2 SSH1 STK10 STOM STOML2 SYNCRIP TAF4 TAF5L TBL1X TCERG1 TCP1 TEX10 TFAP2C TFB2M TGFA TGM2 THAP4 TIMP1 TMEM106C TMEM209 TNC TNFRSF12A
TNFRSF21 TOP1 TPM1 TRAF1 TRAF2 TRAP1 TSFM TTLL12 TUBG1 UAP1 UBASH3B UBP1 UBQLN1 VEGFC VSTM1 WDR43 WDR62 WTAP XPO6 YBX3 ZDHHC5 ZFP36L2 ZNF146 ZNF695 ZNHIT2

Study: GSE42872
